# Differentially Expressed Proteins In Cerebral Cortex Of YAC128 Vs WT Mice PMID30902619

Organism: Homo sapiens
Source: Enrichr library HDSigDB Human 2021
Set type: gene signatures collected for Huntington's disease research
Resource: https://www.hdinhd.org/

Genes (9):
PRDX3, ATP5PD, ENO2, HSPA9, STMN1, IDH3A, PDHB, PARK7, DLAT

Study: PMID:30902619
